Organism: Homo sapiens
Source: Enrichr library LINCS L1000 Chem Pert Consensus Sigs
Set type: genes differentially expressed after treatment with a drug or compound
Resource: https://maayanlab.cloud/sigcom-lincs/#/Download

Up-regulated or higher (247):
BHMT, PLK1, CPD, CIAO3, IGFBP5, C1S, ITIH3, KLHL9, VNN1, EFHD1, NDRG2, ST18, RNF167, PSD3, FABP1, ANXA6, MICU2, SELENOT, ITM2C, PHTF2, A2M, EAPP, C1R, AMBP, ALDH8A1,
FAM171A1, ACAT2, ZBTB18, AGT, S100A8, SLC17A9, APOH, CA2, MGP, TSPAN9, GGH, KCTD14, C4BPB, KCNMB1, SEMA4C, NHERF1, PLPPR1, ADRB2, GNAI1, KIF1B, GSTM3, NQO1, COLEC11, HOMER3, KANK1,
SERPINA6, CITED2, MFGE8, RAB13, MAOB, AKAP11, LGALS1, NUP85, POLE2, HPD, SLCO4A1, TDO2, CLDN1, CCNB1, DLK1, ORM1, NPTX1, FGA, RGN, TGM2, MAPK13, TYRO3, RELN, WT1, GPHN,
CHMP4A, MYBL1, CD200, ITIH2, COL9A3, AOX1, PROM1, SULT1C2, RRS1, CCNE2, IGFBP1, CRP, CRYM, ACAT1, HP, SERPINE2, CFI, BEX1, DPY19L4, CLDN10, KCNJ16, FGG, DNAJC6, NR0B2, LAPTM4B,
NOS3, GRB14, NACC2, PAH, CCL20, HHEX, ALB, AFM, SOSTDC1, AKR1B10, PLA1A, KMO, WNT5A, CBFA2T3, WASF1, COPS7A, TLE1, IDH2, EMILIN1, CD44, ARPP19, PMM2, MPO, AKR1C3, COA3,
PCNA, KRT18, APBA2, ANPEP, COL5A1, HAMP, LMO2, GSTA1, SPP1, KIF20A, TF, AHSG, HACD1, APOB, PLOD2, TNFRSF11B, DNM1L, PTGER3, NR1H4, CHI3L1, ARHGDIB, CHI3L2, IGFBP4, EPS8, PVALB,
SLC27A2, PDGFRA, DRAM1, KLK6, ALDH1A1, DEFB1, TSPAN7, ZNF318, MFSD1, IARS2, ACSM3, SERPINA1, ZDHHC6, ATP10B, CYP2E1, CRIP2, PFN2, ALDH1B1, SF3B3, PRKACB, CKB, SLC17A7, PTCH1, ZIC1, SSBP2,
NRGN, FBXO28, FGB, VCAM1, BHMT2, TOP2A, PEG3, NID1, CDH2, CEMIP, PDZK1IP1, NFE2L3, SERPINA7, RHOB, CLEC11A, BNIP3, FABP7, FCGR2B, CES1, COL2A1, MXRA5, WWP2, DENND2D, FXYD2, KAZN,
ZNF185, GABBR1, PHB2, CRHBP, BUB1B, CD74, SMPDL3A, MLH1, GPRC5C, NR2F2, SNAP25, AK4, WFDC1, TNFRSF21, FGFR3, ARG1, SRC, CRLF1, GATM, RIDA, SERPINA3, PLSCR3, SNRPD2, MARCO, LUM,
SCRG1, DSE, SCNN1A, ERI2, SLC3A1, GFAP, TXNDC9, HSPA4L, MYO5C, CYFIP1, CTSC, EGF, QPCT, SAA4, MRPS28, MAMLD1, APOA2, DUSP2, ODC1, PREPL, CLTC, AMIGO2

Down-regulated or lower (245):
ADH1B, ADH5, ADIPOQ, ADIRF, AGTR1, AHNAK2, ALOX15B, ALOX5AP, ANK2, ANKRD11, ANXA1, ANXA3, ANXA5, AP3S1, APBB2, APOLD1, ARAP2, ARHGAP32, ASXL2, ATF4, ATP1B3, ATP8B1, AUTS2, AXL, BCAP29,
BCL11B, BDKRB1, BHLHE41, BIRC2, BMP2, BMP7, BTG1, C5AR1, CAST, CAVIN3, CBX1, CCDC86, CCN1, CD163, CDK2AP2, CDKN2A, CEBPA, CEBPG, CFD, CHGB, CHRNA3, CLEC7A, CLGN, CLIC5, COL17A1,
COLEC12, CRABP2, CREM, CSRP2, CST1, CSTA, CTSK, CTSZ, CX3CR1, CXADR, CYB561, CYP4B1, DCLRE1C, DDIT3, DEDD, DENND1B, DNASE1L1, DPYSL2, EDNRA, EGFL6, EML1, EPHA4, FABP4, FABP5, FBLN1,
FBXL12, FGFBP1, FGL2, FIS1, FKBP11, FOLR1, FOXO1, FST, FSTL1, FXYD3, FYB1, G0S2, GAL, GATA3, GFOD1, GIMAP6, GLIPR1, GOLPH3L, GPM6B, GPR161, GPR65, GRB7, GREM1, GRN, GRSF1,
GSDMB, GSTP1, HAS2, HMGCS1, HMOX1, HOXA1, IDO1, IFI27, IFI44L, IFIT1, IGF2BP3, IGFBP6, IKZF1, IL1RN, IL7R, INHBA, INHBB, INSR, IVNS1ABP, KIF5B, KLF5, KRT14, KRT5, KRT6A, LEF1,
LPL, LPXN, LRRC15, LRRFIP1, LTBP1, LTF, LYPLA1, MAGED2, MCTP1, MDK, MECOM, MFAP2, MKNK2, MLPH, MMP10, MREG, MSRB2, MSX1, MX1, NAMPT, NBPF10, NDUFAF3, NDUFC1, NDUFS8, NEBL,
NELL2, NFE2L1, NOTCH3, NPIPB3, NR4A2, NTRK2, OAS1, OAS2, OLFML2B, OPHN1, PAK1, PAQR3, PARP8, PCSK5, PDGFRL, PDZD2, PELI1, PELO, PERP, PFKFB3, PIP, PLIN1, PLVAP, PNKP, PPP3CA,
PRKAR2B, PRR11, PSAP, PTP4A2, PTPRC, RABAC1, RABGAP1L, RASSF2, RGCC, RGS1, RGS13, RGS5, RPS6KA2, RSAD2, S100A11, SAR1A, SASH3, SAT1, SCGB2A1, SCGB2A2, SCUBE2, SDCBP, SELE, SFRP4, SGPL1,
SH3TC1, SI, SKAP2, SLC3A2, SLC7A1, SLC7A11, SLC7A7, SLPI, SNX11, SPRR1B, SPRR3, SRPX, STC2, TACC1, TAGLN2, TENM3, TES, TGFBR3, TGIF1, THBS4, THEMIS2, TNFAIP6, TNNC1, TNNT1, TP63,
TRIM29, TRIOBP, TSPAN13, TSPAN3, TUBB2B, TXNIP, UCK2, VAT1, VPS28, VWF, WDTC1, XAF1, XPOT, XYLT1, ZNF160, ZNF264, ZNF331, ZNF551, ZNF586, ZNF652

Gene set: BML-257
